Organism: Homo sapiens
Source: Harmonizome dataset CM4AI KOLF21J CRISPRi Gene Perturbation Atlas
Set type: gene perturbation
Association: gene-gene perturbation associations by differential expression of gene A following perturbation of gene B
Measurement: gene expression by RNA-seq

Increased expression (226):
SIX3, GIMAP4, SPINT3, FBLN7, TRIM72, C12orf71, CACNG1, TDRD9, CD69, TRIM42, ADAD2, SHCBP1L, C19orf67, CD5, IGFL3, IL22RA1, SPINK6, CELA3A, DDO, GJB5, OR2J3, SULT1A4, ANKK1, S100A2, PRSS22,
MS4A6A, APOA5, NLRP11, DKK2, ASCL2, CEACAM21, KCNK16, TAS2R46, BTBD19, PCDHGA11, SLC22A6, BFSP2, TRPC5OS, LGALS4, TSHZ1, AIRE, CPLX1, ASGR2, TMC3, CSNK2A3, ADAM21, CFHR3, CATSPERH, CCDC163, CPHXL2,
SMIM36, SQOR, SELE, ELFN2, CD300LF, ACER1, UNC5CL, CABCOCO1, TAFA3, FLACC1, SPMIP10, SPATA31H1, C19orf85, C17orf113, CFAP97D2, GNG5B, GLYATL1B, CLEC20A, VXN, POM121L2, FIMP1, SCRT2, CYP3A4, NR1I3, ERI2,
DMP1, TMEM95, IZUMO4, LRTM3, RAET1G, OR2A12, NHLRC1, TLR7, TBC1D3L, LMNTD1, OR52E5, KL, FBXO25, IL1R1, C7orf57, ARMS2, GDF10, HABP2, ADRA1B, DRD5, OLFML1, GOLGA6A, SLC7A9, KLHL41, CPSF4L,
HHLA2, EDN2, GRIN1, PENK, CTSS, MRLN, GAGE10, LHX2, RSAD2, IGIP, TMEM31, TMEM201, DRD3, COX7B2, VWA7, CHI3L2, RANBP3L, MAB21L1, SSC5D, HUS1B, KLK12, CLEC4G, HLA-DQA2, C16orf78, FAM177B,
SLCO2B1, PRUNE2, GLYATL3, MOG, CCDC154, GPR150, PLGLB2, SCN3B, PLA2G2D, PCDHAC2, TM4SF19, OR11G2, BTG4, CETP, EIF4E1B, C4BPA, MSMB, ALLC, TEX35, RGPD5, ODF1, FAIM2, KRT3, PFN4, CLEC1A,
NYX, FBXO39, RBBP8NL, HS3ST6, SPAG11B, PRSS57, C1orf105, LY6G6D, MAGEB17, KCNC2, KIF4B, SORT1, TMEM39A, CDH26, LGR5, BORCS5, PPP2R5A, CHD9, ATXN1, HS2ST1, ALG12, FSIP2, CHRNA4, ZRANB3, FKBP15,
PALD1, ST3GAL5, FBXL12, PDE1B, TPM3, UBE2G1, RALB, ZFR, KLHDC1, MCU, PDZRN4, GRM4, CLPTM1, KLHDC4, IRS4, SLC10A3, FBXO38, WDR13, SUCO, PLA2G3, LRRC37A2, ZKSCAN2, ZNF251, RAPGEF2, ZNF334,
ATF4, MEIS3, PTPRR, LAMC3, KIAA1549, SELENON, RAB6A, TTN, CYYR1, LPAR3, FAM117A, GPR63, RCOR1, LIF, AGAP1, TMEM229B, APOB, CLCN1, PIRT, RELN, SYAP1, DDB1, SLC16A14, NAPRT, PABPC4,
BCL11B

Decreased expression (118):
- PLA2G10 (phospholipase A2 group X)
- FBXO32 (F-box protein 32)
- HRH4 (histamine receptor H4)
- MYF6 (myogenic factor 6)
- SYCP1 (synaptonemal complex protein 1)
- AGBL4 (AGBL carboxypeptidase 4)
- EDN3 (endothelin 3)
- EDN1 (endothelin 1)
- CXCR4 (C-X-C motif chemokine receptor 4)
- HES3 (hes family bHLH transcription factor 3)
- LBP (lipopolysaccharide binding protein)
- MYOZ2 (myozenin 2)
- PLXNA4 (plexin A4)
- FOXL2NB (FOXL2 neighbor)
- TNS4 (tensin 4)
- TMEM86A (transmembrane protein 86A)
- TNFSF13 (TNF superfamily member 13)
- ERAP2 (endoplasmic reticulum aminopeptidase 2)
- ASPA (aspartoacylase)
- IRF8 (interferon regulatory factor 8)
- NOXA1 (NADPH oxidase activator 1)
- APOBEC3G (apolipoprotein B mRNA editing enzyme catalytic subunit 3G)
- OSCAR (osteoclast associated Ig-like receptor)
- RPS8 (ribosomal protein S8)
- MUC4 (mucin 4, cell surface associated)
- HLA-DQB1 (major histocompatibility complex, class II, DQ beta 1)
- C2CD4D (C2 calcium dependent domain containing 4D)
- NFIX (nuclear factor I X)
- CFAP141 (cilia and flagella associated protein 141)
- COX7A1 (cytochrome c oxidase subunit 7A1)
- PLET1 (placenta expressed transcript 1)
- ADI1 (acireductone dioxygenase 1)
- PCDHGB4 (protocadherin gamma subfamily B, 4)
- CD247 (CD247 molecule)
- CTSA (cathepsin A)
- TNRC6C (trinucleotide repeat containing adaptor 6C)
- MANEAL (mannosidase endo-alpha like)
- CLNS1A (chloride nucleotide-sensitive channel 1A)
- GPATCH4 (G-patch domain containing 4 (gene/pseudogene))
- LRMDA (leucine rich melanocyte differentiation associated)
- GNB3 (G protein subunit beta 3)
- HTR1F (5-hydroxytryptamine receptor 1F)
- QARS1 (glutaminyl-tRNA synthetase 1)
- BTN3A3 (butyrophilin subfamily 3 member A3)
- ARHGEF6 (Rac/Cdc42 guanine nucleotide exchange factor 6)
- LTA4H (leukotriene A4 hydrolase)
- ITGA4 (integrin subunit alpha 4)
- DDT (D-dopachrome tautomerase)
- CHURC1 (churchill domain containing 1)
- UBOX5 (U-box domain containing 5)
- PAK4 (p21 (RAC1) activated kinase 4)
- MYL12B (myosin light chain 12B)
- CRELD1 (CRELD disulfide isomerase 1)
- SPTBN2 (spectrin beta, non-erythrocytic 2)
- PPM1M (protein phosphatase, Mg2+/Mn2+ dependent 1M)
- CMTM1 (CKLF like MARVEL transmembrane domain containing 1)
- PRPF38A (pre-mRNA processing factor 38A)
- AHR (aryl hydrocarbon receptor)
- RPL15 (ribosomal protein L15)
- CLIC6 (CLIC family member 6)
- GTF2H1 (general transcription factor IIH subunit 1)
- LARP6 (La ribonucleoprotein 6, translational regulator)
- CA11 (carbonic anhydrase 11 (inactive))
- MYL12A (myosin light chain 12A)
- H2BC21 (H2B clustered histone 21)
- DISP2 (dispatched RND transporter family member 2)
- CSF1 (colony stimulating factor 1)
- PNPLA6 (patatin like domain 6, lysophospholipase)
- TMSB10 (thymosin beta 10)
- SIRAL1 (SIR2 antiphage like 1)
- GIN1 (gypsy retrotransposon integrase 1)
- EXOC7 (exocyst complex component 7)
- SMPD2 (sphingomyelin phosphodiesterase 2)
- SCN4B (sodium voltage-gated channel beta subunit 4)
- TOMM20 (translocase of outer mitochondrial membrane 20)
- ANKLE2 (ankyrin repeat and LEM domain containing 2)
- ERN1 (endoplasmic reticulum to nucleus signaling 1)
- TAF11 (TATA-box binding protein associated factor 11)
- ISOC2 (isochorismatase domain containing 2)
- SNAPIN (SNAP associated protein)
- BBIP1 (BBSome interacting protein 1)
- ARHGEF3 (Rho guanine nucleotide exchange factor 3)
- BCL2L12 (BCL2 like 12)
- SPCS2 (signal peptidase complex subunit 2)
- RPS12 (ribosomal protein S12)
- GJC3 (gap junction protein gamma 3)
- PROKR2 (prokineticin receptor 2)
- LIG3 (DNA ligase 3)
- FABP6 (fatty acid binding protein 6)
- MRPL57 (mitochondrial ribosomal protein L57)
- FIBCD1 (fibrinogen C domain containing 1)
- KCNAB2 (potassium voltage-gated channel subfamily A regulatory beta subunit 2)
- RPL34 (ribosomal protein L34)
- EPC1 (enhancer of polycomb 1)
- PRDX1 (peroxiredoxin 1)
- ACTR2 (actin related protein 2)
- RIPOR2 (RHO family interacting cell polarization regulator 2)
- RAB18 (RAB18, member RAS oncogene family)
- FAM124A (family with sequence similarity 124 member A)
- DPY19L1 (dpy-19 like C-mannosyltransferase 1)
- CBX4 (chromobox 4)
- RPS3 (ribosomal protein S3)
- HOOK2 (hook microtubule tethering protein 2)
- EIF3M (eukaryotic translation initiation factor 3 subunit M)
- MMAB (metabolism of cobalamin associated B)
- PPP4R1 (protein phosphatase 4 regulatory subunit 1)
- MTF1 (metal regulatory transcription factor 1)
- ELK4 (ETS transcription factor ELK4)
- PTCH1 (patched 1)
- NUP133 (nucleoporin 133)
- TEF (TEF transcription factor, PAR bZIP family member)
- FAM110A (family with sequence similarity 110 member A)
- MAP3K10 (mitogen-activated protein kinase kinase kinase 10)
- SHMT1 (serine hydroxymethyltransferase 1)
- TMEM177 (transmembrane protein 177)
- CIDEB (cell death inducing DFFA like effector b)
- DNAH5 (dynein axonemal heavy chain 5)
- TMEM183A (transmembrane protein 183A)

Gene set: LRRC4B
leucine rich repeat containing 4B (NCBI Entrez Gene Database, 94030)
